NP-010914
Homo sapiens, Enrichr library LINCS L1000 Chem Pert Consensus Sigs

Set type: genes differentially expressed after treatment with a drug or compound
Resource: https://maayanlab.cloud/sigcom-lincs/#/Download

Up-regulated or higher (245):
CDA, ATP8B4, OXA1L, FDPS, AMPD3, LAMB1, XYLT1, PLN, PCP4, TMEM258, IFNAR1, SOX4, NETO2, PDE4A, CWH43, SERPINB2, TRMT112, NACC2, LGALS1, CXCL13, NOP53, SRPX, RGS5, NAV2, KDSR,
GNAI1, PYGB, ZBTB18, RPL36, WFDC1, S100A8, TMEM158, SPARCL1, RPIA, TCF7L1, POSTN, SERPING1, PTGIS, TAGLN, IMPA2, MFAP2, CST1, POLR2L, GLUL, MAPK14, IFITM1, PLPP2, IL4R, CEACAM6, PDGFC,
A2M, SOX9, MEX3D, HSD17B6, CEMIP, MRPS16, CALB2, MAMLD1, SUGCT, PLS3, CNN3, AMOTL2, PADI2, BCL11B, THBS1, LTF, VPS72, WDTC1, GNAS, TSPAN4, ERLIN1, TRAF5, SORBS1, C1QB, SOX11,
MYH11, INPP4B, CCNE2, EHBP1, CD163, IGFBP4, P2RX5, ST6GALNAC2, LMO3, ACTN1, SAMD4A, MGP, HACD1, FERMT1, LGALS3BP, AKT3, SMARCA1, DPM3, CDC20, S100P, TYROBP, HAUS4, SFRP1, CCL19, IFITM2,
CXCL12, INHBA, F3, TGFA, SEMA3C, KIT, MS4A4A, PLK2, HSD17B11, EIF2S3, SCD, ZNF22, CRELD2, DPYSL2, GNE, TGM2, PNMA2, RRS1, ITGB4, ABCA1, ARHGDIB, KHDRBS3, CXCL10, MAPKAPK3, XPO7,
KRT23, MYC, UAP1, MGLL, PIM1, CORO1A, FBN2, APOD, IER3, OSBPL1A, NKG7, HOPX, COL15A1, SPRED2, RNF130, IKZF1, TNFRSF1A, GUCY1A1, F5, POLR2I, TNFRSF10B, SMAGP, LIPG, UCK2, SLC25A6,
MFAP5, FAP, CCND2, ZNF395, CCL8, KIAA0930, CYB561, DENND5A, F13A1, DAB2, CST7, SPOCK1, SH3BP4, OLFML2A, CFB, CNPY3, FST, ANGPT1, RASSF4, DEPP1, EFEMP1, PSTPIP2, EFNA1, ARMCX1, GPX1,
TIMP3, SOD2, HLA-DQA1, ACTA2, FABP7, CD84, STOM, ADH1B, SERPINF1, CXCL9, CAMK2N1, RUNX1, ZIC1, ALDH1A3, GLI2, S100A6, CELF2, KRT8, FSTL1, ASPN, ANGPTL2, C1QA, PLAGL1, SPINK2, FSTL3,
DPYD, HTRA1, RFTN1, GNA15, ANXA3, NKX2-2, TGFB1I1, MRPL15, CYP26B1, SLC6A14, PHLDA1, B4GALT5, DKK1, SNRPD1, TKT, GPATCH8, TIMM9, CD58, PLAAT4, S100A14, TFPI2, ARL2, AHNAK2, FN1, STAB1,
SPARC, CCN1, PPM1F, AOX1, ALCAM, PTGER3, FBLN2, IFITM3, MTA1, TACSTD2, MMP9, SLC5A6, CALD1, SNX7, IL18, CEBPB, ERBB2, AGTR1, P2RY13, IFRD2

Down-regulated or lower (247):
RGS1, POT1, NEDD9, DUSP2, DUSP1, ZNF274, BAG3, IL6, CENPU, SLC1A1, PCLO, ITM2C, TPD52L1, UCHL1, HOMER1, WFDC2, ALDOC, SYBU, SNX13, RNASET2, TSNAX, LYPD1, CYBA, NTRK2, TNFSF10,
NLRP2, FGFR3, ADIRF, TPPP3, CD74, ALDH5A1, UCP2, CROT, FOSB, MXI1, DRC9, CCNB1, CTBP2, QDPR, DHRS11, NR4A2, FGFR2, ALDOA, GRAMD1C, PCK1, PRR15L, SRGN, RAB11FIP1, PNP, TOB1,
PTX3, EFNB2, MEF2C, EPCAM, SFPQ, NEU1, EPHX1, PRAME, EYA2, CHI3L1, HSPD1, IFI27, GPNMB, SGK1, CLIC5, RBM38, LY75, MCAM, WDR91, DMBT1, SLC38A1, SGCB, SMAP1, HEPH, ATP2B1,
DOK5, STC2, WNT5A, ARNT2, AUTS2, KATNA1, IFT57, TBX2, KLK6, HMGN3, FTH1, NRXN1, NCALD, ZSCAN18, MX2, GMPR, MID1, LGALS3, NTS, PCSK5, STXBP6, KLF2, TAX1BP1, DOCK9, TM9SF3,
CHL1, CNOT4, MUC16, MT1M, GPX2, NPL, KCNJ16, ESR1, WT1, LDOC1, MAN2B2, ABCC4, SAR1B, MRPL19, BCL2A1, SKAP2, RAI2, TP53, PFKM, PHIP, CREM, ABHD11, SRSF3, SLC34A2, TMEM255A,
TPK1, TDP2, QPCT, CYP3A5, TFRC, CLGN, EAPP, SOX17, ZMYND8, DDIT4, GULP1, HMOX1, SEMA6A, GYPC, CD9, CYB5R1, STIMATE, MOK, KLF6, TPD52, EXT1, ELF3, FOXC1, ATP1B3, MECOM,
COQ10B, PRPF4, SPON2, TMOD1, ABCG2, BTG2, SUSD4, AKR1B10, CYP4B1, SLC38A2, DEFB4A, SPON1, FABP6, HEATR1, KYNU, CDH6, KRT13, BCAT1, DUSP5, KLK8, GALC, TRAPPC6A, ATF3, PLEKHF2, NIPSNAP2,
CYTIP, ADD3, CTH, RETREG1, BHLHE41, SLC4A4, CHN1, NELL2, CXCL8, PCDH9, MME, SLC16A6, PAPSS1, SLC7A11, CFI, SGMS1, CA2, GPR137B, AKAP12, CIAO3, OAT, ADI1, NDNF, ISYNA1, PIPOX,
TMEM100, SST, MDK, MAL, CDKN2A, TMEM106B, ZNF331, SASH1, SP100, HNRNPA2B1, CSRP1, HBB, EGR1, AMDHD2, CADM1, ATP6V1C1, WWOX, SORBS2, SERINC5, RGS2, DNAJB1, ID4, CDKN1A, GLA, CDH1,
PIR, HSPA1A, PIK3CA, GBA3, CLDN3, VIM, FEM1C, CSGALNACT1, ABCC5, MLF1, FABP5, HSPH1, TMEM243, COBL, PPOX, CYCS, PRKD1, CHD1, MAGEB2, GPM6B, ADAMTS1, LY6D
